# Osteoblast Osteocyte Vitamin D3 GSE54783 2

Organism: Mus musculus
Source: Enrichr library RNAseq Automatic GEO Signatures Mouse
Set type: genes differentially expressed between conditions of a GEO RNA-seq study

Up-regulated or higher (250):
Zfp65, Stra6, Pnma8b, A630010A05Rik, Spag1, Lrtm2, Ppm1k, Ttll8, Padi3, Rsl1, Pnp, Zfp54, Fam43a, Add2, Cwh43, Vegfc, Dennd3, Rnasel, Zfp354a, Ermp1, Kcng4, Stxbp6, Klhdc7a, Tnni1, Gria1,
Unc93a, Sox8, Hhat, Npr1, Epha4, Slc37a2, Ca5b, Sall2, Aox2, Adam11, Barx2, Grk5, Arrb1, Tle6, Acoxl, Nanp, Capn3, Acvr1c, C3, Micall2, Mtmr7, Ddo, Ptx3, Rab17, Ccdc162,
Orm2, Nab2, Ambp, Npr3, Zfp950, Itga8, Meig1, Vnn3, Wdr31, Kit, Trarg1, Lama3, Frmpd1, Pnp2, Elfn1, AI854703, Dnah7a, Galnt15, Speer4b, Zfp658, Lrtm1, Zfp964, Timd4, Gatd1, Gucy1a1,
Zfp273, Zfp874a, Rgl1, 9230109A22Rik, Mlph, Mindy2, Elovl7, Nudt7, Atp1a2, Rho, Clec2d, Ctnnal1, Zfp426, Gm10642, Aldh1a7, Hunk, Hgd, A4galt, Casp9, Vmn1r43, Edar, Vmn2r99, A430033K04Rik, Pramel48, Clcnkb,
Pitpnm3, Pde7a, Slc6a19, Ankrd2, C1qtnf7, Mphosph8, Mtarc1, Sgip1, Ppox, Mov10l1, Fcer1g, Oxsm, Osgep, Veph1, Tbc1d4, Nebl, Gm5862, Bhmt, Kif16b, Ddit4, Tmem100, Tmem126b, Ksr1, Zfp960, Ccl27a,
Art4, Cep95, Mchr1, Rpl21-ps9, Gzme, Shroom2, Obscn, Meltf, Ankrd63, Enpp3, Atg16l2, Amer2, Adamtsl5, Ttc24, Zfp607a, Gm10220, C7, Zdhhc21, Sesn1, Tekt5, Atosa, Mbd4, Pcsk5, Cfap44, Fmo1,
Dcp1b, Gpr146, Tspan15, Ybey, Or6f2, Wdr72, Epas1, Lvrn, Foxf1, Chd3, Cdc14a, Xlr5c, Cyren, Scml4, Cpm, Acp3, Gm15750, Cfap100, Etv5, Abca8b, Gm14296, Dzip1l, P2ry1, Eif1ad8, Shroom1,
Gdpd5, Zfp229, Cyp2c54, Neu3, Sh2d4b, Cldn2, Kcnj12, Dio3, 1700067K01Rik, Ripply1, Krt90, Prmt8, Zfp976, Speer4a3, Klhl33, 4921539E11Rik, Adam25, Grpr, Tgm2, Zfp30, Speer4a1, Abcb4, Angpt1, Ttc38, Adarb1,
Mfap3l, Ly6a2, Plch1, 4933411K16Rik, Prkg1, A930018M24Rik, RP23-316L10.2, Gm14359, Psg22, Mmp16, Ppp2r5a, Gm21698, Arrdc4, Dock3, Zfp316, Lpl, Mep1a, Scart1, Fabp7, Bmf, Nat8l, Tiam1, Arg2, S100g, Slfn5,
Mmp7, Mgat4a, Ocln, Acad12, Abcc9, Vmn2r13, Enpp1, Gm13418, Sh2d7, Teddm2, Gm7648, Ltf, C130074G19Rik, Cbs, Fyb2, Gm13082, Catsper4, Gm21680, Gm5067, Acox2, Rassf2, Cplx2, Angpt2, Gm7347, A630023A22Rik

Down-regulated or lower (250):
2310022B05Rik, Actr3, Adamts12, Adpgk, Akt1, Alkbh1, Anapc5, Ankrd27, Anxa2, Anxa6, Apln, Arf4, Arl4c, Atad3a, Atf3, Atp8b2, Bicd2, Bmp2k, Bok, Bzw2, Ca12, Calhm5, Camk2d, Camk2g, Camk2n2,
Capn2, Capn6, Carmil1, Cavin3, Cblb, Ccdc50, Ccn1, Cdc42bpa, Cdc42se2, Cdh2, Cdk5r1, Cdk6, Cdo1, Cdr2, Cemip2, Cep83, Ckap4, Clasp2, Clic4, Cln8, Col12a1, Col6a2, Colgalt1, Crispld2, Cspg4,
Csrp2, Ctdp1, Ctnna1, Cux1, Cxadr, Dchs2, Dclk1, Dgkz, Dimt1, Dip2c, Dlc1, Dnajc25, Dock1, Dph5, Dpysl2, Dst, Edem1, Ehbp1l1, Ehd1, Eif4g1, Ell2, Elmo1, Emp3, Enoph1, Epb41l2,
Epha2, Erp44, Esyt1, Esyt2, Etl4, Ets2, Evi2a, Fam91a1, Farp2, Farsb, Fgd3, Fmnl3, Frmd6, Gadd45g, Garre1, Gask1b, Gcnt1, Glud1, Gm10123, Gm2223, Gm28778, Gm8203, Gmds, Gorab, Grb10,
Grem2, Gsto1, H2az1, Heatr5a, Hnrnpab, Hprt1, Hycc1, Idh2, Ier2, Ifrd1, Igf1r, Igsf10, Igsf8, Il1rap, Inhba, Ino80, Ints6l, Itgav, Itprid2, Jph2, Kctd10, Kctd12, Kctd5, Klf4, Klhl21,
Kremen1, Lama4, Lbh, Ldlrad3, Lmna, Lrrc59, Lrrcc1, Lrrfip1, Lsm11, Lyst, Lzts1, Map1b, Mat2a, Mboat1, Msn, Mthfd1l, Mybbp1a, Myl12a, Myo1b, Myo1c, Myom1, Naa50, Ncaph2, Ncs1, Nectin3,
Nmd3, Nmt2, Nog, Nolc1, Nomo1, Nop56, Nras, Nrbf2, Otud1, P2ry10b, Pappa2, Parp8, Pcdh7, Pcgf5, Pde8a, Pfkp, Plcb1, Plec, Plod3, Plxnc1, Pold2, Pomgnt1, Ppme1, Ppp4r1, Prelid1,
Prep, Prkab2, Prkcd, Prps1, Prss23, Psat1, Ptpn2, Ptprg, Pwwp3b, Pxdc1, Ran, Rap1gds1, Rcc1, Rell1, Rnf19b, Rtkn2, Ruvbl2, S1pr1, Samd5, Sbf1, Scarf2, Sdc2, Sec23b, Sec24d, Serpine1,
Sertad2, Sgcd, Slc1a5, Slc20a1, Slc2a1, Slc4a7, Slc7a1, Slc7a5, Slc7a6, Slit2, Smad1, Smurf2, Snx7, Sox6, Specc1, Srprb, St3gal1, Stk40, Sun2, Tacc1, Taf15, Taf5l, Tbl1x, Me1, Tdg,
Tent5a, Tgfbi, Thbs1, Thsd7a, Timp3, Tll1, Tln2, Tmem64, Tnfrsf11b, Tnn, Tpm1, Trim16, Twist1, Tyro3, Ube2f, Uggt1, Usp31, Utrn, Vasn, Vim, Wdfy1, Zbtb10, Zdhhc9, Zfp521, Znhit6

Study: GSE54783
